Organism: Rattus norvegicus
Source: Enrichr library DrugMatrix
Set type: genes differentially expressed in rat or human cells and tissues after a compound
Resource: https://ntp.niehs.nih.gov/drugmatrix/

Up-regulated or higher (326):
Rpl23, Ppfibp1, Vps51, Dhrs11, Rtl8a, Jtb, Id2, Selenbp1, Nherf1, Ak3, Emc10, Fos, Rpl12, Hp1bp3, Crot, Ca2, Stx7, Tspan8, Fxyd2, Mrpl53, Snrpel1, Decr1, Stard7, Anp32a, Fahd2a,
Dao, Khk, Pgk1, Scn1b, Rps10, Mif, Sod1, Cmpk1, Ctsh, Ugp2, Clybl, Tacr1, LOC103690178, Aadat, Rps15, Prelid1, Atp6v1f, Pnrc2, Ybx1, Fth1, Scmh1, Prlr, Chst10, Ugdh, Cnn3,
Adamts1, Ipmk, Jun, Rbis, Rbp1, Acp5, Pbld1, Rrp1, Jade1, Gucy1b2, Rps3a, Chd1l, Myh9, Glyr1, Rpl29, Mrpl16, Rpl10a, Acsl3, Rilpl2, Etnk1, Mapt, Ndufb10, Acsl1, Grpel1, Mrpl18,
Gstp1, Alad, Gdi2, Dstn, Rab29, Mfn2, Spcs3, Junb, Nit2, Egr1, Cyb561, Gstt1, Anxa5, Id1, Id3, Atp5mc2, Tmem252, Apoo, Egf, Mpst, Kmt2e, Slc25a25, UGT1A6, Rbbp7, Epcam,
Mepce, Kmo, Clic4, Rfk, Gclc, Kmt5a, Ddit4l, Calm2, Sult1a1, Btg2, Chchd3, Ces1c, Ephx2, Nedd4l, Slc25a3, Exosc5, Cryab, Ethe1, Rpsa, Rnaset2, Plpbp, Pfdn5, Rps6, Tmbim6, Eef2,
Abi1, Pck1, Timm13, Cth, Ndufb8, Fah, Anp32e, Glod5, Tsc22d3, Per1, Upb1, Rhcg, Rpl39, Ankrd13c, Selenow, Cyb5a, Emc3, Phb2, Rps19, Fhl1, Dusp5, Cldn3, Zfp36, Capn15, Hmga2,
Prdx1, Bckdhb, Cebpd, Haao, Sephs2, Krt7, Rpl10, G0s2, Sod2, Ehhadh, Sik1, Uqcrh, Sult1c2a, Srrm2, Lrpprc, Pex5, Eci3, Ndfip1, Ifngr1, Atp5pb, Defb1, Ppfia4, Acyp1, Cept1, Tomm22,
Adora3, Stard10, Fh, Pccb, Inhbe, P4hb, Echs1, Il33, Mccc1, Micos10, Vegfa, Exosc4, Rps8, Mcee, Tmed9, Tcp1, Lgals8, Srsf5, Hprt1, F3, Akr7a3, Cyp2e1, Bex3, Klk1b3, Rpl32,
Nr1h2, Psme2, Apcs, Psma2, Rnf19a, Lyz2, Immt, Acadl, Gpx3, Lamp2, Slc4a4, Macrod1, Wsb2, Zfp36l1, Rap1gap, Serping1, Kdelr1, Atp5mf, Sertad1, Dapk1, Rhoa, Tbce, Snx3, RT1-DMb, Slc22a1,
Txnip, Pyroxd2, Psmb7, Dpm2, Tceal9, Baat, Zfx, Hspa8, Osgin1, Nudt4, Ndufb5, Mtmr6, Nlgn2, Adtrp, Cyp4a8, Ghdc, Churc1, S100a1, Tnf, Vps25, Bcap31, Cyp4f6, Slc27a2, Hpn, Acads,
Tmem150a, Dcp1b, Palm2akap2, Hmgn1, Slc22a12, Csrp1, Spp1, Slc25a30, Ier2, Nnt, Fbxw5, Gstt3, Rbm8a, Mrps23, Acat1, Polr2f, Gclm, Depp1, Clcnka, Ripk4, Rida, Glul, Golt1b, Ifrd1, Cox5a,
Gadd45a, Gamt, Scnm1, Mgp, Ddi2, Cfl1, Ldhal1, Cnppd1, Osbpl9, Acaa1b, Cs, Agxt2, Dlat, Gtf2h5, Stt3b, Nop53, Ppp1r1a, Acaa2, Wdr13, Tmem256, Bola1, Dhtkd1, Hrg, Irf2bpl, Ahcy,
Rack1, Esd, Dcxr, Use1, Mrps30, Urod, Tsc22d4, Gpm6a, Atp6ap2, Dcn, Srbd1, Pcca, Pgrmc1, Ankrd46, Cops4, Anxa1, Enpep, Stn1, Cr1l, Pdzk1ip1, Igfbp3, Npm1, Slco1a1, Vamp4, Acadm,
Ola1

Down-regulated or lower (274):
Otud4 LOC685548 Abtb2 Sdcbp Pkig LOC690109 Atp5mc3 Calm3 Cryz Furin Bles03 Hspe1 Coa5 Stmn1 Rrm1 C18h18orf32 Serp1 Dpp7 Ezr Tmem147 Wdr12 Rps20 Cul3 Fam98a Alas2
Prxl2b Psmd2 Rraga Wfdc2 Flna Arhgap8 Cops9 Popdc2 Elovl1 Mat2b Bri3 Sparc Pgap6 Ctsl Cmbl Rnf10 Baz1b Bach1 Slc2a5 Gnb1 Gatm Itm2c Tns1 Tmem126a Scamp2
Nrep Abca2 Me1 Atp1b1 Coprs Rin2 Tsc22d1 Pfdn1 Wbp2 Tnfsf12 Stau1 Rab11fip3 Rere Nlrp6 Pofut2 Atp5f1c Slc7a7 Hsbp1 Htra1 Ndufa5 Clpx Cavin3 Manba Ncbp1 Dis3l
Cwc27 Ctsd Kiaa1191 Mrps12 Uqcrc2 Mbd3 Isg20l1 Ube2v2 Mrps24 Fbp1 Bsg Gc Tmt1a Acsm2 Ube2z Nat8f3 Cnot2 Rps17 Spp2 Pnp Podxl Pts Rpl6 Tagln2 Igfbp5
Snrpb Atp6v1c1 Ndufa10l1 Atp6v1a Gal Mpc1 Fmo1 Hspa5 Cstb Chmp6 Hadh Plbd2 Pklr Sesn1 Nsmaf Npc2 Mrps7 Ciapin1 Herpud1 Psmd4 Adss2 Tmpo Lactb2 Txn1 Tst
Amfr Commd8 Cotl1 Tm9sf1 Pabir1 Ctdsp1 Btf3 Pdcd6ip Araf Mrpl28 Chd3 Tnc Psmd13 Acta2 Erp29 Hand1 Anpep Sumo3 Rnf5 Larp4b Ehd1 Gsta2 Dus1l Ccdc47 Atp5mc1
Mtmr11 Atp6v0e2 Bkgd Mtch2 Slc25a45 Lrpap1 Mrpl42 Rpp14 Snw1 RT1-Da Prc1 Nedd4 Trap1 Pttg1ip Thnsl2 Cox19 Tubb5 Nme2 Gsta3 Cpeb4 Ndufs2 Igsf11 Rai14 Lrp6 Ltbp4
Cisd1 Ddc Cltrn Iah1 Cndp1 Perp Septin4 Tpcn1 Prph Abhd14b Pah Sdhb Cbx6 Dync1i2 Psma6 Psmb3 Mgst1 Akr1a1 Atp6v0b Bnip3l Calml4 Pecr Kifc1 Zfand6 Actl6a
Cxcl12 Ece1 Timm8a1 St3gal5 Vdac2 Slc40a1 Thada Puf60 Lrp2 Sfrp2 Xylb Dhrs1 RGD1564906 Nr3c1 Psph Grhpr Pxmp4 LOC302085 Sae1 Tff3 Inmt Fuom Mrps25 Col6a3 Apoe
Pth2r Lamtor1 Cycs Ren Eef1b2 Ccdc86 Trappc1 Sert1 Hbs1l Tubb4b Efr3a Slc29a3 Uqcc2 Dusp7 Dio1 Acadvl Crtap Yipf5 Dram2 Ggh Plac8 Entpd4 Mdh2 Degs1 Dst
Sptbn1 G6pc1 Msrb1 Gnptg Nit1 Slc37a4 Vapb Kmt2b Mrpl15 Fibp Marchf6 Slc6a8 Hao2 Comt Sf3b2 Slc17a5 Rps11 Crym Lamp1 Slc66a2 Dpys Cox7b Hnrnpk Ddx27

Gene set: Probenecid-600 mg/kg in Corn Oil-Rat-Kidney-3d
